Organism: Homo sapiens
Source: CM4AI KOLF21J CRISPRi Gene Perturbation Atlas, Harmonizome

Up-regulated genes (185):
DCUN1D5, SSTR1, SRR, LIMS3, UPK3B, DAO, OLIG3, ARMCX4, CCDC198, BOLA2, AWAT1, NANS, ZNF121, LTB4R2, CCDC186, UGT1A8, CD33, GBP6, RPL9, MRPL10, HEATR9, CYP4B1, TBPL2, C11orf86, IRAK4,
TPBGL, TSPAN19, ELOA2, DIPK1C, OR52N4, LRRN4CL, GET3, CDX2, NPY2R, GJD2, SMIM31, AKAP3, TECTB, CHID1, HYAL2, ZNF534, TG, APOL4, BPIFC, PRR18, TDRD10, MTMR12, SH2D7, NUDT17, STAB1,
HBA2, TEKT5, ITGB2, BBS5, OR51I2, GID4, KHDC1L, LY86, ATCAY, IL6, ASAH2, RFPL3, MRLN, ADIPOR1, DDX55, DCAF4L1, LMNTD1, SEPTIN14, LOC107986837, CRBN, PTPRQ, SPMIP7, SUMO1, C6orf58, RGS4,
CCDC69, PXMP4, LHFPL7, ERICH3, UTP23, ADRM1, ITGBL1, LVRN, SHOX, IL2RA, SPEM1, LTB, SPAM1, SLC7A8, DGCR6, ALDH3B1, TTLL13, PDSS1, GYS2, IGFL3, MS4A5, LRRC71, PLA2G12B, ABCA8, OR2B6,
SLC26A4, PDK4, CCL17, SSTR5, PCDHGB4, LDB1, ILF2, SPDYE4, DYNAP, SOX30, LAMB4, PPP1R27, CXCL16, PLGLB2, ATF7, AFM, ADRA1B, RBM10, ADGRF5, TBC1D10C, ANXA8, CYP2A6, ANKRD61, FCAR, IL1R1,
NUDC, TTC9B, ZNF99, TRPV5, KHDC3L, CDH10, ZNF136, APBB2, RD3, RUFY4, GMFG, IRX4, ERVFRD-1, GFI1, ALOX15B, PTK6, SYT15, THSD8, NAA11, CD27, SLC25A32, CHRD, LY96, GJA4, CHRNA6,
ADRB1, PDYN, SHLD3, STMND1, SERPIND1, GDPD4, CLEC14A, ABCG5, ASB4, SPHKAP, ANKRD20A1, NHLRC1, IRAG2, HSF4, SLC2A2, SCUBE2, SLC6A18, HES5, LRTM2, SMIM28, UTS2, CMA1, AGTR1, ESAM, EXOSC2,
ENPP6, SSX2IP, MIP, LRIG3, IL4I1, OSBPL8, NFIL3, RPLP0, EPN3, PDE7B

Silenced gene: SYP
